Organism: Homo sapiens
Source: Harmonizome dataset Tahoe Therapeutics Tahoe 100M Perturbation Atlas
Set type: drug perturbation
Association: gene-drug perturbation associations by differential expression of gene following drug perturbation
Measurement: gene expression by RNA-seq

Increased expression (100):
EGFR, ERO1A, TBC1D22A, NDRG1, AGO2, LOC112694756, PLEC, FTH1, CES1, TXNRD1, FAM13A, MKI67, CAMTA1, SOD2, MYH9, PHLDA1, GCLC, ARRDC3, NGLY1, SMAD3, SRRM2, CYP24A1, GBE1, RUNX1, PTPRJ,
HDLBP, SLC6A6, YEATS2, PTGS2, GPATCH2L, GNPDA1, MIDEAS, KIAA1217, SLTM, LANCL2, SPAG9, ANO6, ZC3H11A, CUL4A, ZNF638, SEMA4B, GRB10, SLCO4A1, MGAT5, EP300, DYNC1H1, UBA6, KCNMA1, MYO1B, NDE1,
SMTN, ZNF292, RPL3, ARCN1, RABGEF1, HSPA8, EEF2, HUWE1, TNIP1, WDR45B, SLC9D1, HOOK2, BNIP3L, PYGL, BACE2, SMG1, KLC1, UBE2O, PPP1R15B, NAMPT, SUCO, MCL1, KDM7A, KDM2A, EEF1A1,
RLIM, ETS1, ARHGAP21, ZBTB25, EIF4H, RBPJ, FNIP1, CYFIP1, ATP11A, OGT, SP3, TPD52, C1D, SREBF2, KANSL1, LAMC2, MARF1, EIF4B, DCUN1D2, PPP2R2C, CDCP1, BCL9L, FRY, ZBTB1, EPAS1

Decreased expression (100):
- GAPDH (glyceraldehyde-3-phosphate dehydrogenase)
- TMSB10 (thymosin beta 10)
- PTMA (prothymosin alpha)
- MT2A (metallothionein 2A)
- TPT1 (tumor protein, translationally-controlled 1)
- HSP90B1 (heat shock protein 90 beta family member 1)
- FTL (ferritin light chain)
- ACTG1 (actin gamma 1)
- S100A10 (S100 calcium binding protein A10)
- SEC61G (SEC61 translocon subunit gamma)
- ASPH (aspartate beta-hydroxylase)
- CEACAM6 (CEA cell adhesion molecule 6)
- RPL35A (ribosomal protein L35a)
- RPLP1 (ribosomal protein lateral stalk subunit P1)
- RPS25 (ribosomal protein S25)
- RPS24 (ribosomal protein S24)
- CST3 (cystatin C)
- RPS6 (ribosomal protein S6)
- RPL31 (ribosomal protein L31)
- PHLDB2 (pleckstrin homology like domain family B member 2)
- EGR1 (early growth response 1)
- RPS8 (ribosomal protein S8)
- HSP90AA1 (heat shock protein 90 alpha family class A member 1)
- INTS6 (integrator complex subunit 6)
- SEMA3C (semaphorin 3C)
- CD55 (CD55 molecule (Cromer blood group))
- ZSWIM6 (zinc finger SWIM-type containing 6)
- CEACAM5 (CEA cell adhesion molecule 5)
- PKM (pyruvate kinase M1/2)
- AREG (amphiregulin)
- RPS3 (ribosomal protein S3)
- FNDC3B (fibronectin type III domain containing 3B)
- RPS27A (ribosomal protein S27a)
- RPL37A (ribosomal protein L37a)
- RPL34 (ribosomal protein L34)
- EIF1 (eukaryotic translation initiation factor 1)
- THSD4 (thrombospondin type 1 domain containing 4)
- RPS12 (ribosomal protein S12)
- RPL19 (ribosomal protein L19)
- CUX1 (cut like homeobox 1)
- B2M (beta-2-microglobulin)
- RPS23 (ribosomal protein S23)
- CALM1 (calmodulin 1)
- YWHAB (tyrosine 3-monooxygenase/tryptophan 5-monooxygenase activation protein beta)
- PDLIM5 (PDZ and LIM domain 5)
- ATP1B1 (ATPase Na+/K+ transporting subunit beta 1)
- WSB1 (WD repeat and SOCS box containing 1)
- MAML3 (mastermind like transcriptional coactivator 3)
- HSPA5 (heat shock protein family A (Hsp70) member 5)
- VCL (vinculin)
- CAV1 (caveolin 1)
- RPS29 (ribosomal protein S29)
- AKR1C1 (aldo-keto reductase family 1 member C1)
- ENO1 (enolase 1)
- IFI6 (interferon alpha inducible protein 6)
- RPLP2 (ribosomal protein lateral stalk subunit P2)
- HNRNPH1 (heterogeneous nuclear ribonucleoprotein H1)
- LPP (LIM domain containing preferred translocation partner in lipoma)
- RPL8 (ribosomal protein L8)
- GNAS (GNAS complex locus)
- S100A9 (S100 calcium binding protein A9)
- CCND1 (cyclin D1)
- KRT7 (keratin 7)
- ARIH1 (ariadne RBR E3 ubiquitin protein ligase 1)
- BAIAP2L1 (BAR/IMD domain containing adaptor protein 2 like 1)
- MYOF (myoferlin)
- SLC38A1 (solute carrier family 38 member 1)
- S100A11 (S100 calcium binding protein A11)
- S100P (S100 calcium binding protein P)
- RPS19 (ribosomal protein S19)
- RPL9 (ribosomal protein L9)
- TPM4 (tropomyosin 4)
- RPL23 (ribosomal protein L23)
- RIMS2 (regulating synaptic membrane exocytosis 2)
- MYL12A (myosin light chain 12A)
- RAB10 (RAB10, member RAS oncogene family)
- PTPRM (protein tyrosine phosphatase receptor type M)
- WASF2 (WASP family member 2)
- HLA-B (major histocompatibility complex, class I, B)
- RPL11 (ribosomal protein L11)
- CXCL8 (C-X-C motif chemokine ligand 8)
- RPL12 (ribosomal protein L12)
- LMO7 (LIM domain 7)
- LDHA (lactate dehydrogenase A)
- SLC7A11 (solute carrier family 7 member 11)
- MT1X (metallothionein 1X)
- PITPNC1 (phosphatidylinositol transfer protein cytoplasmic 1)
- IER3 (immediate early response 3)
- ATP2B1 (ATPase plasma membrane Ca2+ transporting 1)
- HOMER1 (homer scaffold protein 1)
- COXFA4L3 (cytochrome c oxidase associated subunit FA4L3)
- CAV2 (caveolin 2)
- EIF4G3 (eukaryotic translation initiation factor 4 gamma 3)
- RPS14 (ribosomal protein S14)
- UQCRB (ubiquinol-cytochrome c reductase binding protein)
- FUS (FUS DNA/RNA binding protein)
- IMMP2L (inner mitochondrial membrane peptidase subunit 2)
- SLC38A2 (solute carrier family 38 member 2)
- HERC4 (HECT and RLD domain containing E3 ubiquitin protein ligase 4)
- TOP1 (DNA topoisomerase I)

Gene set: Phenytoin (sodium)_NCI-H1573
Phenytoin (sodium) perturbation in NCI-H1573 cell line (Tahoe Therapeutics)
